CPC005 PC3 6H-ly-294002-10.0
Homo sapiens, Enrichr library LINCS L1000 Chem Pert

Set type: genes differentially expressed after treatment with a drug or compound
Resource: https://clue.io/

Up-regulated or higher (40):
- MAPKBP1 (mitogen-activated protein kinase binding protein 1)
- TAF1A (TATA-box binding protein associated factor, RNA polymerase I subunit A)
- CAPN10 (calpain 10)
- GPER1 (G protein-coupled estrogen receptor 1)
- CTRL (chymotrypsin like)
- ALG12 (ALG12 alpha-1,6-mannosyltransferase)
- DKK3 (dickkopf Wnt signaling pathway inhibitor 3)
- NSUN6 (NOP2/Sun RNA methyltransferase 6)
- CAPN1 (calpain 1)
- IL16 (interleukin 16)
- RAD50 (RAD50 double strand break repair protein)
- CHD8 (chromodomain helicase DNA binding protein 8)
- CA14 (carbonic anhydrase 14)
- ENDOU (endonuclease, poly(U) specific)
- FOSL2 (FOS like 2, AP-1 transcription factor subunit)
- FDFT1 (farnesyl-diphosphate farnesyltransferase 1)
- PRAMEF11 (PRAME family member 11)
- ALDH7A1 (aldehyde dehydrogenase 7 family member A1)
- LAMP2 (lysosome associated membrane protein 2)
- BHLHE40 (basic helix-loop-helix family member e40)
- CXCR5 (C-X-C motif chemokine receptor 5)
- BAP1 (BRCA1 associated deubiquitinase 1)
- PROM1 (prominin 1)
- CCND2 (cyclin D2)
- CAPG (capping actin protein, gelsolin like)
- IDUA (alpha-L-iduronidase)
- LINC00472 (long independently transcribed non-coding RNA 472)
- GLRA2 (glycine receptor alpha 2)
- ITGB2 (integrin subunit beta 2)
- ABI2 (abl interactor 2)
- AGK (acylglycerol kinase)
- ARG2 (arginase 2)
- TJAP1 (tight junction associated protein 1)
- MFNG (MFNG O-fucosylpeptide 3-beta-N-acetylglucosaminyltransferase)
- ICAM2 (intercellular adhesion molecule 2)
- RAC2 (Rac family small GTPase 2)
- CENPS (centromere protein S)
- DYRK4 (dual specificity tyrosine phosphorylation regulated kinase 4)
- JPT2 (Jupiter microtubule associated homolog 2)
- OXA1L (OXA1L mitochondrial inner membrane insertase)

Down-regulated or lower (38):
- ALDH3A2 (aldehyde dehydrogenase 3 family member A2)
- AOX1 (aldehyde oxidase 1)
- AP1M2 (adaptor related protein complex 1 subunit mu 2)
- AQP1 (aquaporin 1 (Colton blood group))
- ASMT (acetylserotonin O-methyltransferase)
- ATXN7L1 (ataxin 7 like 1)
- BMP7 (bone morphogenetic protein 7)
- BSPRY (B-box and SPRY domain containing)
- BTBD7 (BTB domain containing 7)
- CCDC88A (coiled-coil and HOOK domain protein 88A)
- CCHCR1 (coiled-coil alpha-helical rod protein 1)
- CD27 (CD27 molecule)
- CENPC (centromere protein C)
- CLDN7 (claudin 7)
- CNIH1 (cornichon family member 1)
- CREBBP (CREB binding lysine acetyltransferase)
- DDIT4 (DNA damage inducible transcript 4)
- DEPDC5 (DEP domain containing 5, GATOR1 subcomplex subunit)
- DICER1 (dicer 1, ribonuclease III)
- DNAJC9 (DnaJ heat shock protein family (Hsp40) member C9)
- EGFL6 (EGF like domain multiple 6)
- EHD1 (EH domain containing 1)
- EML3 (EMAP like 3)
- FLNB (filamin B)
- GTF2H5 (general transcription factor IIH subunit 5)
- HDGFL3 (HDGF like 3)
- HFE (homeostatic iron regulator)
- HSPH1 (heat shock protein family H (Hsp110) member 1)
- HTR3A (5-hydroxytryptamine receptor 3A)
- IFNA2 (interferon alpha 2)
- KNG1 (kininogen 1)
- LPGAT1 (lysophosphatidylglycerol acyltransferase 1)
- NCK2 (NCK adaptor protein 2)
- NPBWR2 (neuropeptides B and W receptor 2)
- PMP22 (peripheral myelin protein 22)
- PREPL (prolyl endopeptidase like)
- SCP2 (sterol carrier protein 2)
- TNIP1 (TNFAIP3 interacting protein 1)
